Set: BB-28-MC54_0.1uM
Species: Homo sapiens
Database: Harmonizome dataset NIBR DRUG-seq U2OS MoA Box Gene Expression Profiles
Description: Dose=0.1uM, GPBAR1 agonist targeting GPBAR1 (Novartis)
Set type: drug perturbation
Association: gene-drug perturbation associations by differential expression of gene following drug perturbation
Measurement: gene expression by RNA-seq

Increased expression (120):
- FKBP1A (FKBP prolyl isomerase 1A)
- CIB1 (calcium and integrin binding 1)
- COX8A (cytochrome c oxidase subunit 8A)
- C12orf57 (chromosome 12 open reading frame 57)
- PRDX2 (peroxiredoxin 2)
- NAA10 (N-alpha-acetyltransferase 10, NatA catalytic subunit)
- NDUFA11 (NADH:ubiquinone oxidoreductase subunit A11)
- VAPA (VAMP associated protein A)
- SERP1 (stress associated endoplasmic reticulum protein 1)
- RPS15 (ribosomal protein S15)
- PHPT1 (phosphohistidine phosphatase 1)
- NT5C3B (5'-nucleotidase, cytosolic IIIB)
- ATOX1 (antioxidant 1 copper chaperone)
- OLFML3 (olfactomedin like 3)
- MYL6 (myosin light chain 6)
- RPS5 (ribosomal protein S5)
- PRRX2 (paired related homeobox 2)
- AGTRAP (angiotensin II receptor associated protein)
- LGALS1 (galectin 1)
- RPL37A (ribosomal protein L37a)
- RPL28 (ribosomal protein L28)
- METTL26 (methyltransferase like 26)
- SNRPB (small nuclear ribonucleoprotein polypeptides B and B1)
- MRPL52 (mitochondrial ribosomal protein L52)
- POLD2 (DNA polymerase delta 2, accessory subunit)
- MICOS13 (mitochondrial contact site and cristae organizing system subunit 13)
- PGP (phosphoglycolate phosphatase)
- UCK2 (uridine-cytidine kinase 2)
- CDC20 (cell division cycle 20)
- SNX8 (sorting nexin 8)
- TIMP1 (TIMP metallopeptidase inhibitor 1)
- NDUFB10 (NADH:ubiquinone oxidoreductase subunit B10)
- TIMM8B (translocase of inner mitochondrial membrane 8 homolog B)
- EIF5AL1 (eukaryotic translation initiation factor 5A like 1)
- CORO1C (coronin 1C)
- POLR2I (RNA polymerase II subunit I)
- VPS28 (VPS28 subunit of ESCRT-I)
- MVP (major vault protein)
- MRPL36 (mitochondrial ribosomal protein L36)
- TAGLN (transgelin)
- PTOV1 (PTOV1 extended AT-hook containing adaptor protein)
- NDUFA3 (NADH:ubiquinone oxidoreductase subunit A3)
- NDUFV3 (NADH:ubiquinone oxidoreductase subunit V3)
- APEH (acylaminoacyl-peptide hydrolase)
- CSNK2B (casein kinase 2 beta)
- GFI1B (growth factor independent 1B transcriptional repressor)
- BOP1 (BOP1 ribosomal biogenesis factor)
- POLR2L (RNA polymerase II, I and III subunit L)
- NTMT1 (N-terminal Xaa-Pro-Lys N-methyltransferase 1)
- RUVBL1 (RuvB like AAA ATPase 1)
- PPP1CA (protein phosphatase 1 catalytic subunit alpha)
- ECHS1 (enoyl-CoA hydratase, short chain 1)
- ZNRD2 (zinc ribbon domain containing 2)
- KRT17 (keratin 17)
- LMNA (lamin A/C)
- RABAC1 (Rab acceptor 1)
- TIMM17B (translocase of inner mitochondrial membrane 17B)
- LSM7 (LSM7 homolog, U6 small nuclear RNA and mRNA degradation associated)
- NT5DC2 (5'-nucleotidase domain containing 2)
- COX6B1 (cytochrome c oxidase subunit 6B1)
- LDLRAP1 (low density lipoprotein receptor adaptor protein 1)
- FKBP1C (FKBP prolyl isomerase family member 1C)
- FAU (FAU ubiquitin like and ribosomal protein S30 fusion)
- SSR4 (signal sequence receptor subunit 4)
- SF3B6 (splicing factor 3b subunit 6)
- DENND5A (DENN domain containing 5A)
- FKBP2 (FKBP prolyl isomerase 2)
- FAAP20 (FA core complex associated protein 20)
- TBCB (tubulin folding cofactor B)
- PEX14 (peroxisomal biogenesis factor 14)
- P4HTM (prolyl 4-hydroxylase, transmembrane)
- SPDL1 (spindle apparatus coiled-coil protein 1)
- PDIA4 (protein disulfide isomerase family A member 4)
- RPL18A (ribosomal protein L18a)
- IMPDH2 (inosine monophosphate dehydrogenase 2)
- RPL15 (ribosomal protein L15)
- FTL (ferritin light chain)
- CTSA (cathepsin A)
- EGFL7 (EGF like domain multiple 7)
- MANBAL (mannosidase beta like)
- EXOSC4 (exosome component 4)
- GET3 (guided entry of tail-anchored proteins factor 3, ATPase)
- BCAR1 (BCAR1 scaffold protein, Cas family member)
- LGALS3BP (galectin 3 binding protein)
- SEC61A1 (SEC61 translocon subunit alpha 1)
- MMP14 (matrix metallopeptidase 14)
- SH3GLB2 (SH3 domain containing GRB2 like, endophilin B2)
- ASPSCR1 (ASPSCR1 tether for SLC2A4, UBX domain containing)
- MFAP2 (microfibril associated protein 2)
- ZMAT5 (zinc finger matrin-type 5)
- NDUFA13 (NADH:ubiquinone oxidoreductase subunit A13)
- SCAND1 (SCAN domain containing 1)
- BOK (BCL2 family apoptosis regulator BOK)
- CAPNS1 (calpain small subunit 1)
- CTSD (cathepsin D)
- EIF3G (eukaryotic translation initiation factor 3 subunit G)
- PPDPF (pancreatic progenitor cell differentiation and proliferation factor)
- HMGA1 (high mobility group AT-hook 1)
- WDR13 (WD repeat domain 13)
- YIF1A (Yip1 interacting factor homolog A, membrane trafficking protein)
- GRID2 (glutamate ionotropic receptor delta type subunit 2)
- CDC34 (cell division cycle 34, ubiquitin conjugating enzyme)
- MED25 (mediator complex subunit 25)
- KCTD2 (potassium channel tetramerization domain containing 2)
- SNRPD2 (small nuclear ribonucleoprotein D2 polypeptide)
- DYNLRB1 (dynein light chain roadblock-type 1)
- COX5B (cytochrome c oxidase subunit 5B)
- PAFAH1B3 (platelet activating factor acetylhydrolase 1b catalytic subunit 3)
- RPLP2 (ribosomal protein lateral stalk subunit P2)
- SRMS (src-related kinase lacking C-terminal regulatory tyrosine and N-terminal myristylation sites)
- MICALL1 (MICAL like 1)
- PAXX (PAXX non-homologous end joining factor)
- CARD16 (caspase recruitment domain family member 16)
- TSPAN4 (tetraspanin 4)
- PRPF8 (pre-mRNA processing factor 8)
- TANK (TRAF family member associated NFKB activator)
- WDR46 (WD repeat domain 46)
- TOM1 (target of myb1 membrane trafficking protein)
- TUBB4B (tubulin beta 4B class IVb)
- GNA11 (G protein subunit alpha 11)

Decreased expression (118):
ACTG1, EEF1A1, GNS, ELAVL1, COX7A2L, GGA3, THOC7, RPL3, BZW2, VDAC1, COTL1, PRAME, DHRS2, LOC102724023, HNRNPAB, AKR1B1, TUBB6, CENPW, MRGBP, CSTF1, NDUFAF2, TXNRD1, CBFB, RPL4, FKBP3,
TMEM50A, CHCHD1, EIF1, EIF4G2, NBEAL1, MLH1, TSEN34, S100A10, TPM1, TPT1, CLPTM1L, ZFP64, RPL12, DNAJC9, KTN1, C14orf119, HNRNPD, HNRNPDL, SRP68, DUT, DAB2, GNB1, GMPR2, ADAMTS12, WBP1,
PI4KA, WASHC5, SIVA1, DYNLL1, ZNHIT6, MAGEA1, LDHB, RPS20, LDHA, PSMB4, ELAC1, AAGAB, APMAP, PRKDC, IFT22, SLC7A6OS, NDEL1, DEPDC5, FEN1, HBP1, PRIM2, OLA1, MAGEA3, PITPNA, HNRNPR,
L2HGDH, SVIP, EEF1D, TMSB4X, LUC7L3, UGGT1, RBM3, RPS4X, TXNL4A, ARPC1B, RPS17, UQCRH, NCAPD3, LSM5, ANP32B, SNRPC, RAB43, N4BP2L2, CEP85, PCNT, PSMD9, MAGEA4, NOP53, TMA7, RGS10,
ENTR1, DKK3, APEX1, SRI, GLRX5, NPEPPS, PTGR1, RNF135, LRP6, ACO1, CALM2, PIF1, MRPL9, RPS8, S1PR3, MTCH1, RSL24D1, RPL6
